Set: oxantel-6738
Species: Homo sapiens
Database: Harmonizome dataset CMAP Signatures of Differentially Expressed Genes for Small Molecules
Set type: small molecule perturbation
Association: gene-small molecule associations by differential expression of gene following small molecule perturbation
Measurement: gene expression by microarray

Increased expression (99):
- INPP4A (inositol polyphosphate-4-phosphatase type I A)
- OSBPL10 (oxysterol binding protein like 10)
- SHOX2 (SHOX homeobox 2)
- GRK3 (G protein-coupled receptor kinase 3)
- SRP72 (signal recognition particle 72)
- CCDC7 (coiled-coil domain containing 7)
- NIPAL2 (NIPA like domain containing 2)
- MNMIP1 (manchette microtubule inner protein 1)
- ING4 (inhibitor of growth family member 4)
- ZMAT4 (zinc finger matrin-type 4)
- OXCT2 (3-oxoacid CoA-transferase 2)
- DGCR8 (DGCR8 microprocessor complex subunit)
- CYP1B1 (cytochrome P450 family 1 subfamily B member 1)
- GSTT4 (glutathione S-transferase theta 4)
- ADH1B (alcohol dehydrogenase 1B (class I), beta polypeptide)
- FLT1 (fms related receptor tyrosine kinase 1)
- EDIL3 (EGF like and discoidin domains 3)
- HES2 (hes family bHLH transcription factor 2)
- RAB35 (RAB35, member RAS oncogene family)
- HTR1D (5-hydroxytryptamine receptor 1D)
- MUC5B (mucin 5B, oligomeric mucus/gel-forming)
- IL12RB1 (interleukin 12 receptor subunit beta 1)
- GPR161 (G protein-coupled receptor 161)
- BMP8B (bone morphogenetic protein 8b)
- A4GALT (alpha 1,4-galactosyltransferase (P1PK blood group))
- PLXNA2 (plexin A2)
- SGSM3 (small G protein signaling modulator 3)
- CRKL (CRK like proto-oncogene, adaptor protein)
- SLC4A7 (solute carrier family 4 member 7)
- CYP4F11 (cytochrome P450 family 4 subfamily F member 11)
- MLLT3 (MLLT3 super elongation complex subunit)
- ZNF768 (zinc finger protein 768)
- ELOVL5 (ELOVL fatty acid elongase 5)
- PACRG (parkin coregulated)
- DPF1 (double PHD fingers 1)
- CLCA2 (chloride channel accessory 2)
- PCDHA9 (protocadherin alpha 9)
- ZC2HC1C (zinc finger C2HC-type containing 1C)
- ALDH3A1 (aldehyde dehydrogenase 3 family member A1)
- ACP3 (acid phosphatase 3)
- TP63 (tumor protein p63)
- WDR76 (WD repeat domain 76)
- CCL2 (C-C motif chemokine ligand 2)
- CEACAM3 (CEA cell adhesion molecule 3)
- DPY19L1P1 (DPY19L1 pseudogene 1)
- RASSF4 (Ras association domain family member 4)
- PPP1R1A (protein phosphatase 1 regulatory inhibitor subunit 1A)
- CSF2RA (colony stimulating factor 2 receptor subunit alpha)
- YIPF4 (Yip1 domain family member 4)
- TRIL (TLR4 interactor with leucine rich repeats)
- SOCS3 (suppressor of cytokine signaling 3)
- MAPK8 (mitogen-activated protein kinase 8)
- GRK5 (G protein-coupled receptor kinase 5)
- CFAP410 (cilia and flagella associated protein 410)
- CLCNKB (chloride voltage-gated channel Kb)
- PRB4 (proline rich protein BstNI subfamily 4)
- RHO (rhodopsin)
- PLN (phospholamban)
- PROC (protein C, inactivator of coagulation factors Va and VIIIa)
- STATH (statherin)
- GALR3 (galanin receptor 3)
- SCAPER (S-phase cyclin A associated protein in the ER)
- OSGIN2 (oxidative stress induced growth inhibitor family member 2)
- ZKSCAN8 (zinc finger with KRAB and SCAN domains 8)
- ZNF609 (zinc finger protein 609)
- ESRRG (estrogen related receptor gamma)
- PLEKHO1 (pleckstrin homology domain containing O1)
- FOXN2 (forkhead box N2)
- ADAM22 (ADAM metallopeptidase domain 22)
- NFX1 (nuclear transcription factor, X-box binding 1)
- TRIM3 (tripartite motif containing 3)
- GNAQ (G protein subunit alpha q)
- DOCK9 (dedicator of cytokinesis 9)
- GK2 (glycerol kinase 2)
- RB1 (RB transcriptional corepressor 1)
- NF1 (neurofibromin 1)
- IL32 (interleukin 32)
- MIR9-1HG (MIR9-1 host gene)
- LARP7 (La ribonucleoprotein 7, transcriptional regulator)
- DOK4 (docking protein 4)
- SH2D3C (SH2 domain containing 3C)
- ASCL1 (achaete-scute family bHLH transcription factor 1)
- RARB (retinoic acid receptor beta)
- ADAM11 (ADAM metallopeptidase domain 11)
- MAP3K1 (mitogen-activated protein kinase kinase kinase 1)
- XCR1 (X-C motif chemokine receptor 1)
- MAU2 (MAU2 sister chromatid cohesion factor)
- PCDHB3 (protocadherin beta 3)
- ATP2B4 (ATPase plasma membrane Ca2+ transporting 4)
- HIPK3 (homeodomain interacting protein kinase 3)
- ARRB1 (arrestin beta 1)
- CYP1A1 (cytochrome P450 family 1 subfamily A member 1)
- ABCG5 (ATP binding cassette subfamily G member 5)
- PTP4A3 (protein tyrosine phosphatase 4A3)
- SLC2A5 (solute carrier family 2 member 5)
- KITLG (KIT ligand)
- BAAT (bile acid-CoA:amino acid N-acyltransferase)
- GABRB2 (gamma-aminobutyric acid type A receptor subunit beta2)
- CCDC30 (coiled-coil domain containing 30)

Decreased expression (96):
PCOTH, PLD3, ME3, XRCC1, ERN2, ZXDB, CSRP3, WDR62, C1orf159, DSPP, CPLANE1, DDX60, FGF23, SCUBE3, ASPSCR1, LINC00115, ZNF442, TAOK1, STAG3L4, RIN1, FBRS, KIRREL1, TOR4A, CPZ, SLC3A1,
CARTPT, PAQR6, PARD6A, CCDC198, SPATA1, DCUN1D2, TMEM120B, BIRC3, ANXA2P1, KLHL28, PRAMEF10, MYH15, GATA4, POLL, GRM4, CYP7B1, OR2F1, ELSPBP1, TUT1, RUNX1-IT1, DDN, SNHG3, ZNF358, SLC4A8, AURKC,
ALPK1, SCGB2A2, ZNF816, DNM3, H2BC17, TRAPPC14, NKX3-2, CBLIF, CDK6, ABCA3, FLT4, BSPRY, CHRNB1, LRFN3, IBA57, LMO7, PKD2L2, B4GALNT1, LAMB2, P3H4, IL6, COX6A2, FAM53B, CNN1, FOXRED2,
RHOBTB2, ZNF862, IL36RN, SYNPO, MAP3K7CL, IL24, FAAP100, FKBP1B, WNT1, KDM8, H3C3, LHPP, TRAPPC13, ICOS, FAM13C, DTX2, CAPN15, HOXC4, ZCWPW1, ZNF253, CAMKMT
